Organism: Rattus norvegicus
Source: Enrichr library DrugMatrix
Set type: genes differentially expressed in rat or human cells and tissues after a compound
Resource: https://ntp.niehs.nih.gov/drugmatrix/

Up-regulated or higher (272):
Abcb6, Acadvl, Acot13, Acox1, Actn2, Adgre5, Adora3, Adprhl1, Agl, Agrn, Ahdc1, Alas1, Alpk3, Ankmy2, Ankrd10, Asxl1, Atp1b1, Atp5f1a, Atp5mc1, Bag3, Baiap2, Banf1, Baz1b, Bhlhe41, Bola1,
Brd2, Bsg, Btbd1, Btbd8, Bzw2, C17h6orf62-ps1, Calm2, Cavin1, Ccdc141, Ccdc47, Ccl5, Ccnt2, Cd36, Cd63, Cdv3l1, Cep85, Cert1, Chchd3, Cidea, Clic5, Cltc, Col6a3, Coq10a, Cox7b, Cox8b,
Cpt1a, Cpt1b, Csde1, Csrp3, Ctnnal1, Cxxc5, Cycs, Cyp4b1, Dab2ip, Dapk1, Ddc, Ddi2, Ddit4l, Ddx27, Decr1, Dennd5a, Dgat2, Dlc1, Dsp, Dusp11, Ece1, Efr3a, Ehd1, Ehd2, Eif3h,
Eif5, Eif5b-ps1, Fbxw5, Fgf9, Fhl1, Fkbp5, Fmc1, Fth1, Fundc1, G0s2, Gclm, Gda, Gdi2, Glod5, Glul, Gng8, Gpcpd1, Gpihbp1, Gripap1, Grpel1, Hacd2, Hadhb, Herpud1, Hipk1, Hmga2,
Hnrnpa1, Hnrnpk, Hnrnpm, Hrc, Hrg, Htra3, Id1, Id3, Inhbe, Ints13, Isg20l1, Isyna1, Itgb1bp2, Ivns1abp, Jade1, Kansl2, Khdc4, Klf9, Kmt5a, Lamp2, Lamtor2, Ldb3, Ldhal1, Lmod2, LOC100125365,
LOC120101643, LOC690109, Lrg1, Lsm14a, Ltap1, Lzts2, Maf1, Map3k12, Marchf6, Mat2b, Mdh1, Med1, Mgp, Mier1, Mllt6, Mmp2, Mmrn2, Morc3, Mrpl15, Msl1, Msl2, Mtarc2, Mtus1, Mxd4, Myh9,
Mypn, Napg, Ndufa10l1, Ndufa5, Nedd4, Nfe2l1, Nfe2l2, Nfib, Nlgn2, Nnt, Notch1, Npm1, Nptxr, Nr1d2, Nrbp2, Nudt4, Numa1, Obscn, Oxr1, Pan3, Pdk4, Pdp1, Pecr, Penk, Pfdn2,
Pik3ip1, Pitpnm1, Pln, Pnpla2, Pnrc1, Pnrc2, Poglut3, Pola2, Popdc1, Popdc2, Ppfibp1, Ppm1a, Ppp1cb, Ppp2ca, Prodh1, Psmd2, Ptcd3, Ptp4a3, Ptpn11, Pts, Rab11fip5, Rapgef5, Rbm39, Rere, Retsat,
RGD1561181, RGD1564906, Rhot1, Rnasek, Rpl12, Rpl6, Rpp14, Rps6, Rraga, Rreb1, RT1-Da, Rtl8a, Scn4a, Scn7a, Selenop, Sert1, Sesn1, Slc16a1, Slc25a20, Slc25a30, Slc25a4, Slc4a1ap, Slc7a6, Sln, Smad5,
Smurf2, Snrpel1, Snx33, Son, Sorbs1, Sorbs2, Sox18, Sptbn1, Srsf5, Stradb, Sult1a1, Tacr1, Tarbp2, Tcea3, Tcp1, Tcp11l2, Tgoln2, Thada, Thap3, Thbs4, Timm23, Tjp1, Tle5, Tmed2, Tmem212,
Tmem65, Tmpo, Tnip2, Tnni3, Tnrc6a, Tns1, Tob2, Ttyh3, Txnip, Ube2b, Uhrf2, Uqcrc2, Uqcrh, Usp2, Vdac3, Vegfa, Wbp1l, Wbp2, Zfand6, Zfp36l1, Zfp36l2, Zfx

Down-regulated or lower (328):
Abcf2, Abra, Acaa2, Acadl, Acads, Acat1, Acta1, Acta2, Adamts1, Akr1a1, Akt1, Alas2, Alkbh3, Anapc5, Anxa5, Apln, Apoo, Arf4, Arf5, Arhgdib, Arid2, Atf3, Atp5f1c, Atp5f1d, Atp5mc2,
Atp5mc3, Atp5pb, Atp5po, Babam1, Babam2, Bag1, Bckdhb, Bckdk, Bmal1, Bola3, Btg2, C18h18orf32, C1qbp, Capn15, Card19, Casq2, Cav1, Cavin3, Ccdc80, Ccn2, Ccnd2, Ccng1, Cd1d1, Cd74, Cdc42,
Cdc5l, Cdkn1a, Cfl1, Chpt1, Chst10, Ckm, Clpx, Clu, Cnn3, Coa5, Col14a1, Col4a1, Col5a3, Coq7, Cox10, Cox14, Cox5a, Cox7a2l, Cpt2, Crat, Cryab, Csrp1, Cstb, Ctbp1, Cul3,
Cuta, Cxcl12, Dcn, Dhdds, Dhrs11, Dnpep, Dot1l, Dus1l, Dusp3, Dusp7, Dynll1, Echdc2, Echs1, Eci3, Eef1b2, Eef1g, Eef2, Egln1, Egln3, Eln, Emc2, Emcn, Enc1, Esd, Fahd2a,
Fam120a, Fam89b, Fblim1, Fhl2, Fos, Gask1b, Gbe1, Gja1, Glod4, Got2, Gpc1, Guk1, H1f0, Hacd1, Hadh, Hbs1l, Hcfc1r1, Hibadh, Hk1, Hopx, Hsbp1, Hspa4, Hspa5, Hspa8, Hspb3,
Hspb7, Hspb8, Htra1, Ibsp, Igfbp5, Igfbp6, Immt, Iqsec2, Ivd, Khk, Kiaa1191, Lama4, Lamtor1, Laptm4b, Ldhb, Lgals1, Lgals3bp, Lix1l, LOC100910973, LOC120102456, Loxl1, Lrp1, Lrrc4b, Ltbp4, Lum,
Macrod1, Manf, Marcks, Mcee, Me1, Mef2a, Memo1, Mfap5, Mfge8, Micos10, Mlip, Mmp14, Mmp15, Mpst, Mrpl11, Mrpl17, Mrpl28, Mrpl32, Mrpl41, Mrpl43, Mrpl45, Mrps12, Mrps14, Mrps16, Mrps18b,
Mrps23, Mrps24, Mrps30, Mrps33, Mrps7, Mrps9, Myadm, Myl3, Mylk3, Nap1l4, Napa, Naxe, Ndrg4, Ndufa3, Ndufaf8, Ndufb10, Ndufb11, Ndufb5, Ndufb7, Ndufs7, Nit1, Nit2, Nme2, Nrep, Ntmt1,
Nudt21, Nudt3, Ola1, Osbpl9, Oxa1l, Pabir1, Pacc1, Papss1, Paqr6, Pcca, Pcolce, Pcsk6, Pdia3, Pdk2, Pdlim1, Pdlim4, Pfdn1, Pgam1, Pgap6, Pgk1, Phb2, Phlda1, Phospho1, Phpt1, Pkdcc,
Plec, Pmp22, Pmpca, Pole4, Ppa1, Ppp1r3c, Ppp1r9b, Prph, Psma5, Psma6, Psmb3, Psmb7, Psmc2, Psmd11, Psme1, Ptpa, Pxdn, Pxmp2, Rab11b, Rac1, Rack1, Raly, Ran, Rangrf, Rbbp7,
Rbm18, Rcan2, RGD1561117, Rhoc, Rnf7, Rpl10, Rpl29, Rps10, Rps15, Rps3a, Rps8, Rpsa, Rrad, Rsad2, S100a16, Sdf4, Sdhb, Sdhd, Selenow, Serf2, Serpinh1, Sh3bgr, Sh3bgrl3, Slc12a7, Slc25a3,
Slc48a1, Snrnp27, Snx3, Sod1, Sod2, Sparc, Sparcl1, St3gal5, St3gal6, Stmn1, Suclg1, Swi5, Tagln2, Tceal8, Tceal9, Tfrc, Timm10, Timm21, Timm8a1, Tmcc2, Tmem126a, Tmem134, Tmem147, Tmem14c, Tmem38a,
Tnfsf12, Tpm1, Tpm4, Tppp3, Tpt1, Trim72, Tsc22d1, Tsc22d4, Tspan3, Tuba1b, Tubb4b, Tyrobp, Ube2f, Ube2g2, Ubqln4, Ubxn6, Ucp2, Unc119, Uqcc1, Vdac2, Vegfb, Wdr1, Wdr83os, Wsb2, Xirp1,
Ywhah, Zeb1, Zfp330

Gene list: Ofloxacin-3000 mg/kg in Water-Rat-Heart-5d
